Set: Genes Changed In R6/2 Mice Treated With AAV9-Eif2a-Nme1-EF2a-GFP Vs Control GSE141856
Species: Mus musculus
Database: Enrichr library HDSigDB Mouse 2021
Study: GSE141856
Set type: gene signatures collected for Huntington's disease research
Resource: https://www.hdinhd.org/

Genes (266):
Ubap2l, Itm2b, Rnf121, Tnrc6c, Adgrl3, Eif4g2, Adgrb1, Brd9, Snrnp48, Ly6h, Norad, Alcam, Ppp3ca, Elmod1, Calm2, Cox7a2, Atp8a1, Xkr6, Ndfip2, Spata6l, Setd2, Riok1, Tango2, Cbx6, Ubc,
Spata7, Tspan7, Usp9x, Git2, Srcin1, Trim35, Tspoap1, Tmod2, Tra2b, Map1b, Ywhab, Cpne5, Raf1, Fkbp1a, Pcsk1n, Cacna2d2, Pkd1, Chd3, Apc, Bcl11a, Tra2a, Chka, Vps13c, Son, Tomm20,
Slc25a27, Phf20l1, Zfhx2, Ndfip1, Pkn2, Emsy, Myl6, Clstn1, Plppr4, Mtf2, Penk, Tmem59, Pde10a, Cspp1, Apod, Calr, Ddx55, Lsamp, Tspan3, Lnpep, Ccnt2, Eif3a, Actb, Usp14, Rtn3,
Hlcs, Cep70, Ddhd2, Ckb, Pbx3, Tcaf1, Ube3c, Hsp90ab1, Ube3a, Zbtb20, Pabpn1, Gapdhrt2, Ptgds, Itfg1, Pnisr, Itch, Srgap2, Pten, Nudcd3, Kcnq1ot1, Cox5a, Htt, Tpt1, Syt11, Arl6ip1,
Dicer1, Trip12, Gnas, Apoe, Gpr88, Lrrtm3, Scg5, Psmd7, Cntn5, Nlgn1, Nrxn3, G3bp2, Dync1i2, Slc25a4, Cep164, Atp6ap2, Rbm4b, Cd47, Cd2ap, Cep290, Mpped2, Psap, Atp1b1, Rtn1, Gabrb3,
Thy1, Ablim2, Grin2b, Pafah1b1, Ddx24, Fth1, Rabac1, Nalcn, Gas5, Gsdme, Cpe, Cox4i1, Prnp, Serinc1, Maged1, App, Sgcz, Ubr2, Snx10, Rbm28, Hdgfl3, Rtn4, Flrt3, Scg2, Aplp1,
Hsp90aa1, Rab11fip2, Srpk1, Fam193a, Mir100hg, Cadm2, Bex1, Tac1, Atp2a2, Cacna2d1, Akap11, Cacna1a, Mark3, Bptf, Tle4, Plp1, Zranb2, Vps13a, Upf2, Dnmt3a, Fbxl5, Nme7, Cdc42, Gpatch8, Prkacb,
Phip, Vps9d1, Rnpc3, Meg3, Cd81, Tax1bp1, Ewsr1, Zfr, Taf1d, Ate1, Adcy5, Sgip1, Ahi1, Cltc, Tia1, Pja2, Lmo7, Rev1, Septin7, Mrps5, Cit, Eml5, Eif1, Atp1a3, Sclt1,
Ldhb, Atp6v0c, Washc4, Dclk1, Lrrc7, Rsbn1l, Nos1ap, Naxd, C2cd5, Ndufc2, Raph1, Snrnp70, Rbms1, Fut9, Tecr, Ntm, Camkk2, Kcnk2, Nsg2, Nckap1, Plekha5, Coxfa4, Myo1b, Pbx1, Bsg,
Nceh1, Safb2, Ubn2, Stx16, Atxn2l, Aplp2, Luc7l2, Kat6b, Ndrg3, Auts2, Psma1, Phactr1, Sec61a2, Rps14, mt-Nd2, Nebl, Caly, Nme1, Meis2, Actg1, Calm1, Ptn, Rbm26, Tm9sf3, Gprasp1,
Zmynd8, mt-Cytb, Dctn4, Nrgn, Cdc40, Tuba1a, Mafg, Epha4, Cst3, Tacc1, Zcchc7, Gripap1, Ranbp2, Cacna1e, Cdc50a, Dnajb14
